BRD-K33116223_-666_HEPG2_6.0_h_10.0_um
Homo sapiens, Harmonizome dataset LINCS L1000 CMAP Signatures of Differentially Expressed Genes for Small Molecules

Set type: small molecule perturbation
Association: gene-small molecule associations by differential expression of gene following small molecule perturbation
Measurement: gene expression by L1000 assay

Increased expression (39):
- 1060P11.3
- ADA2 (adenosine deaminase 2)
- APBB2 (amyloid beta precursor protein binding family B member 2)
- ARMCX1 (armadillo repeat containing X-linked 1)
- BEX1 (brain expressed X-linked 1)
- CDKN1B (cyclin dependent kinase inhibitor 1B)
- COL1A2 (collagen type I alpha 2 chain)
- CYRIA (CYFIP related Rac1 interactor A)
- DDIT4 (DNA damage inducible transcript 4)
- DNAJB9 (DnaJ heat shock protein family (Hsp40) member B9)
- ERLIN1 (ER lipid raft associated 1)
- GALNT3 (polypeptide N-acetylgalactosaminyltransferase 3)
- GNA15 (G protein subunit alpha 15)
- GREM1 (gremlin 1, DAN family BMP antagonist)
- H2BC8 (H2B clustered histone 8)
- HBB (hemoglobin subunit beta)
- HERPUD1 (homocysteine inducible ER protein with ubiquitin like domain 1)
- HSPA13 (heat shock protein family A (Hsp70) member 13)
- ID1 (inhibitor of DNA binding 1)
- IFI16 (interferon gamma inducible protein 16)
- IGL (immunoglobulin lambda locus)
- IGLJ3 (immunoglobulin lambda joining 3)
- JCHAIN (joining chain of multimeric IgA and IgM)
- LDB2 (LIM domain binding 2)
- LMO2 (LIM domain only 2)
- LPAR6 (lysophosphatidic acid receptor 6)
- MUC16 (mucin 16, cell surface associated)
- MZB1 (marginal zone B and B1 cell specific protein)
- NREP (neuronal regeneration related protein)
- PIP4K2B (phosphatidylinositol-5-phosphate 4-kinase type 2 beta)
- PLK2 (polo like kinase 2)
- RGS5 (regulator of G protein signaling 5)
- SCGB2A1 (secretoglobin family 2A member 1)
- SERINC5 (serine incorporator 5)
- SESN1 (sestrin 1)
- TMEM255A (transmembrane protein 255A)
- VAMP1 (vesicle associated membrane protein 1)
- WARS1 (tryptophanyl-tRNA synthetase 1)
- WNT5A (Wnt family member 5A)

Decreased expression (34):
ABCC3, CRIP1, MAP7, DUSP6, NDRG1, SFN, POLD4, ITPR1, CLU, CHI3L1, HSPB8, GMDS, GAL, TCL1A, SRC, MT1X, PTGDS, MYCBP, TM4SF1, NNMT, SOX9, FHL1, APOD, IFI6, FGFR2,
STOM, SERPINB5, MTCL1, S100A2, CCN2, TGFBI, DNAJC12, SORBS1, SERPINE1
